Gene list: Phenacetin-619 mg/kg in Corn Oil-Rat-Liver-5d
Species: Rattus norvegicus
Database: Enrichr library DrugMatrix
Set type: genes differentially expressed in rat or human cells and tissues after a compound
Resource: https://ntp.niehs.nih.gov/drugmatrix/

Up-regulated or higher (280):
Rpl12, Mdh2, Rpsa, Gclc, Nme2, Ndufv2, Nudt7, Swi5, Vdac3, Luc7l2, Tgoln2, Gsta2, Tmem205, Chka, Glod5, Pdia3, Tm9sf2, Rnf128, Cand1, Rheb, Chpt1, Ldhal1, Tle1, Immt, Ugdh,
Rpl35a, Sephs2, RGD1563521, Tmed9, Rps17, P4hb, Selenof, Cyp2c6, Tsku, Clpx, Maob, Sult1e1, HIAT1, Akr7a3, Cyp1a2, Wbp1l, Abcb6, Cdc50a, Lrpprc, Tars1, Auh, Abcc3, Retsat, Stard7, Acad8,
Paics, Arl8b, Rps3a, Ephx1, Gnpnat1, Rsl1d1, Tacr1, Mbl1, Ppp1r3c, Uqcrc2, C1qbp, Pitrm1, RGD1561181, UGT1A6, Mrps30, Reep6, Nnt, Spcs3, Os9, Nme1, Sult1b1, Tfrc, RGD1564906, Sult1a1, Nipsnap3a,
Psma2, Vps51, Atp5mc1, Shfl, Txn1, Myc, Ran, Vmp1, Pgcka1, Ubqln1, Gjb1, Ssr3, Banf1, Pon2, Pgk1, Ptgr1, Memo1, Rps8, Grpel1, Cyp2c22, Eef1g, Mif, Rps11, Tmed7, Dstn,
Rpl23, Cyp51, Ugt2b15, Hrg, Pabir1, Snrpel1, Gbe1, Usp40, Ddx21, Gclm, Zfp638, Cd14, Nupr1, Tmed2, Fam162a, Pgam1, Stradb, Gk, Pdlim1, Isyna1, Hmgb1, Rab5if, Psmb4, Nlgn2, Tmem150a,
Arf4, Rpl10a, Cept1, Hnrnpk, Slc3a2, Ndufs2, Glyatl2, Perp, Il1rap, Hmgcr, Fmo3, Enc1, Ppa1, Serpina10, Thada, Rps19, Ndfip1, Gstt3, Kdelr2, Sec11a, Yipf5, Upb1, Psph, Idi1, Nomo1,
Me1, Pfdn5, Adi1, Irf2bpl, Mtss1, Sts, Cltc, Gck, Gars1, Comt, Eif3h, Rnase4, Rnasek, Atp5f1a, Irak1, LOC685548, Ipo7, Cyb5a, Pgrmc1, Aox1, Rad23b, Uqcrh, Ybx3, Hprt1, Insig2,
Popdc2, Havcr1, Yars1, Spp2, As3mt, Hspe1, Ivns1abp, G3bp2, Hspb8, Ddc, Herpud1, Cp, Acsm2, Rnf130, Gstm1, Gsta3, Rack1, Snx5, Adora3, Prdx1, Nipsnap1, Akr1d1, Pnrc1, Slc40a1, Ece1, Sec11c,
Timm8a1, Gch1, Ephx2, Atp5pb, LOC120101643, Snx2, C3, Ugp2, Pls3, Cebpa, Scn4a, F10, Slc38a2, Rpl32, Sod2, Pcbp1, Canx, Stt3b, Rps20, Inhbe, Ptcd3, Akr1c14, Rnf139, Selenop, Npm1,
Tram1, Cars1, Sdf2l1, Ubl3, Creg1, Ankrd13c, Amfr, Park7, Ehd1, Gsr, Atp6ap2, Aldh6a1, Gstp1, Nptxr, Cert1, Rps6, Bkgd, Rpl29, Nudt4, Selenoi, Psma4, Rps5, Gdi2, Apoe, Ssr2,
Tpt1, Cyp3a23-3a1, Ces1c, Hmga2, Srsf11, Iars1, Adh1c, Apoa1, Cyp1a1, Acsl4, Sub1, Bsg, Fabp1, Nqo1, Emc3, Ifrd1, Tsc22d3, Retreg1, Osbpl9, Kcna2, Fasn, Fetub, Pbld1, Mmp2, Apoo,
C5l1, Psat1, Rps7-ps20, Vegfa

Down-regulated or lower (320):
A2m, Abat, Abcb11, Abcc6, Abhd14b, Abhd2, Abhd8, Abi1, Acaa1b, Acaa2, Acadl, Acadm, Acadvl, Acox1, Acsl1, Acy1, Adipor2, Adprs, Adtrp, Agpat2, Agxt2, Ahcy, Akr1a1, Alad, Alb,
Aldh3a2, Amacr, Anapc11, Anapc2, Ang, Anpep, Apcs, Apoa2, Apoa5, Apoc1, Asgr2, Asic3, Atf3, Atp5f1d, Atp5mc2, Atp5mc3, Atp5po, Atp6v0b, Atp6v1h, Azgp1, Baat, Babam2, Bckdhb, Bola1, C18h18orf32,
C1qa, C1qb, C1qc, C4bpa, C4bpb, C9, Ca3, Ccdc126, Ccl6, Cd302, Cd74, Cdc42, Cdo1, Cela1, Cfi, Cib2, Cideb, Clu, Col4a1, Cops4, Cops9, Copz1, Cox7b, Cpn1, Csde1,
Csrp1, Cstb, Ctdsp1, Cth, Cul3, Cuta, Cxcl12, Cyp17a1, Cyp2c11, Cyp2e1, Cyp3a18, Cyp7a1, Dcxr, Depp1, Dgat2, Dhrs1, Dnajb9, Dnajc3, Dnase1l3, Dnpep, Dpys, Dus1l, Echdc2, Echs1, Eci3,
Eef1b2, Eef2, Ehhadh, Eif2s1, Eif3g, Eif5, Enpp2, Esd, Etfb, Fabp7, Fads2, Fbp1, Fcgrt, Fcna, Fgb, Fmo1, Ftcd, Fth1, Furin, G0s2, G6pc1, Gamt, Gc, Gda, Glul,
Gne, Gnmt, Grhpr, Grn, Gucy1b2, Gusb, H1f0, Haao, Hacd2, Hacl1, Hal, Hao2, Helz2, Hp, Hpn, Hsd17b2, Hsd17b6, HSD3B, Hsd3b7, Hspa5, Hspa8, Iah1, Ibsp, Igfbp3, Itih3,
Itih4, Itm2c, Ivd, Jtb, Khk, Pnp, Lamp2, Lamtor1, Lamtor4, Laptm4b, Ldha, Lias, LOC100910973, Lrp1, Lsr, Macrod1, Manf, Map2k5, Masp2, Mat1a, Mcee, Mgst1, Micos10, Mpc1, Mpp1,
Mrpl32, Mrps24, Mrps5, Mrps9, Msmo1, Msrb1, Mst1, Mtarc1, Mtarc2, Mvk, Myh9, Napa, Naxd, Naxe, Ndufb10, Ndufb8, Ndufs7, Nfe2l2, Nit1, Nit2, Nme3, Npc2, Nr1h3, Nrep, Nsdhl,
Oas1k, Orm1, Pah, Pccb, Pck1, Pdia5, Pemt, Pet100, Pfdn1, Pgap6, Phb2, Phlda3, Phpt1, Pigr, Pitpnb, Pkig, Pklr, Plaat3, Plac8, Plbd2, Plekhb1, Plg, Plpp3, Pmvk, Polr2i,
Pon1, Prelid1, Prg2, Prlr, Proc, Prodh2, Prph, Psmb3, Psmb7, Psmb9, Psmc2, Psmc4, Pttg1ip, Puf60, Pxmp2, Pxmp4, Qprt, Rab11a, Rarres2, Rbp1, Rcl1, Rdh5, Reln, RGD1309362, Rida,
Rnaset2, Rpl10, Rpl39, Rpl6, Rps15, RT1-Da, Sc5d, Scp2, Sdhb, Sds, Selenow, Serf2, Serp1, Serpina11, Serpina3c, Serpina3m, Serpina3n, Serpind1, Serping1, Sert1, Sf3b2, Shmt2, Sigmar1, Slc22a7, Slc25a25,
Slc27a2, Slc34a2, Slc37a4, Slc38a3, Slco2b1, Slpi, Smpdl3a, Snw1, Snx3, Sparc, Srd5a1, Ssna1, Stac3, Stap2, Stat2, Stmp1, Sult2a1, Sumo3, Tcp1, Timm13, Tln2, Tm4sf4, Tmem126a, Tmem14c, Tmem176a,
Tmem223, Tmem256, Tmem50a, Tmem97, Tnfaip1, Trappc6a, Tsc22d1, Tst, Ttc13, Tyrobp, Ube2l6, Ubl4a, Urah, Use1, Uso1, Uxt, Vkorc1, Vtn, Wbp2, Wfdc2
